MGS1222 Murine age9to12wk heart PPARalphaKO v WT GSE30495
Mus musculus, Enrichr library SysMyo Muscle Gene Sets

Study: GSE30495
Set type: genes differentially expressed in disease samples or models against controls
Resource: http://sys-myo.rhcloud.com/

Down-regulated or lower (164):
Coq3, Acadm, Saraf, Irx3, Otud4, Gna12, Elmod3, Igsf23, Decr1, Acaa2, Gk, Ephx2, Dgat2, Etfa, Dcp1a, Plaat1, Acat1, Nudt9, Fah, Rnf152, Acadvl, Lrrc39, Cdk6, Acot1, Nfe2l1,
Bri3bp, Iba57, Mllt3, Hspb6, Arc, Art3, Plscr2, Ift70b, Eci1, Zdhhc14, Vldlr, Hmgcs2, Alad, Pex11a, Paqr9, Baiap2l1, Hsdl2, Abcb1a, Ube2h, Plin5, Stom, Hadha, C1qtnf9, Egln3, Plbd1,
Art4, Cidea, Eci2, Fbxo21, Rnf115, Abcd3, Apod, Tmem45a, Rab12, Btbd3, Cat, Tshz1, Cd44, Sparcl1, Asb12, Adipor2, Agpat2, Rhpn2, Txnip, Myl12a, Fitm2, Mettl28, Gpat3, Scn4a, Wee1,
Fas, Deptor, Vwa8, Chpt1, Cpt2, Pank1, Fbp2, Ppara, Egflam, P3h4, Trib1, Bfar, Gpam, Hsd17b11, Me1, Pnpla7, Scarb2, Dsg2, Corin, Creg1, Hacl2, Snhg12, Mmd, Nadk2, Pdk4,
Bhlhb9, A530016L24Rik, Serpine1, Cpox, Jcad, Cd9, Slc25a22, Cilp, Acot2, Gm10638, Ryr3, Sgo2a, Hadhb, Acta1, Myo10, Lgals4, Bmpr1a, Cox6b2, Aspn, Ech1, Fkbp10, Tesc, Ucp3, Pfkfb1, Mlxip,
Xrn2, Glo1, Acads, Chkb, Prrg1, Cnksr3, Scn4b, St8sia6, Mettl9, Acox1, Slc25a20, Retsat, Aldh9a1, Slc22a5, Acsl1, Pex16, Hadh, Apbb1, Cd36, Abhd1, Tmed5, Lpcat3, Rab9, Etfdh, Hsd17b4,
Cdk18, Igfbp3, Pnpla2, Dhrs4, Tmem135, Npc1, Dram1, Pxmp4, Apmap, Mon2, Nceh1, Mlycd, Igkv4-57, Ptp4a1
